# KLKB1

Organism: Homo sapiens
Source: Harmonizome dataset CM4AI KOLF21J CRISPRi Gene Perturbation Atlas
Set type: gene perturbation
Association: gene-gene perturbation associations by differential expression of gene A following perturbation of gene B
Measurement: gene expression by RNA-seq

kallikrein B, plasma (Fletcher factor) 1. Plasma prekallikrein is a glycoprotein that participates in the surface-dependent activation of blood coagulation, fibrinolysis, kinin generation and inflammation. It is synthesized in the liver and secreted into the blood as a single polypeptide chain. Plasma prekallikrein is converted to plasma kallikrein by factor XIIa by the cleavage of an internal Arg-Ile bond. Plasma kallikrein therefore is composed of a heavy chain and a light chain held together by a disulphide bond. The heavy chain originates from the amino-terminal end of the zymogen and contains 4 tandem repeats of 90 or 91 amino acids. Each repeat harbors a novel structure called the apple domain. The heavy chain is required for the surface-dependent pro-coagulant activity of plasma kallikrein. The light chain contains the active site or catalytic domain of the enzyme and is homologous to the trypsin family of serine proteases. Plasma prekallikrein deficiency causes a prolonged activated partial thromboplastin time in patients. [provided by RefSeq, Jul 2008] (NCBI Entrez Gene Database, 3818)

Increased expression (269):
ATP1A4, ELAVL4, SULT6B1, ATP13A5, PCDHA1, PRB3, APOBEC3G, HCN2, ELAVL3, SFRP4, GLB1L2, DDX47, C11orf91, IL2RB, SLC22A9, TWIST1, TBL2, DNAH6, TGM3, ASAH2, GLT6D1, NOD2, DPEP1, VAV1, GIPR,
DRC1, TMEM190, SMIM47, UNC5CL, TMEM225B, CYP4A11, TMEM100, STPG3, NPAP1, KCNJ1, PTH2, ADH1B, TCHH, FLACC1, MS4A4E, SCG2, LIPH, SDR9C7, IGFL3, SPINK4, PRICKLE4, FABP1, TMEM151A, HORMAD2, GPR22,
RFPL2, DLX4, CTXND1, F2, PRSS36, S100A2, NPIPA8, LRRC8C-DT, SLC39A12, LGALS4, F9, H3C14, CELA1, CFAP299, C11orf87, LHFPL7, GADL1, NOTUM, PTGER1, MYMK, LRRC10B, CACNA1S, PARP10, EPCIP, SAMD15,
BLNK, SLC9A3, MYH13, HAPLN2, DUSP8, OR2A14, CXCL13, COL6A6, DLK2, CNTN6, TRPA1, TMPRSS4, NHLH1, ODAD1, SLC2A5, ZNF441, IMPG2, SPRR2A, FAM228A, GATA2, OR8D4, OPRM1, NTRK1, TAFA3, CFHR5,
TMEM212, PDE6A, GOT1L1, LRRD1, HTR6, ENAM, ARHGDIB, RTL5, CALHM5, ITK, MAP1LC3C, ZNF726, MTNR1B, GIPC3, ZNF436, IL36B, ATP13A4, GNGT2, SLC5A4, SPINK9, LRRC15, ERICH4, NSUN4, HLA-DOB, SLCO2B1,
APOB, MCIDAS, KCNV1, HS3ST6, FGR, TF, LSMEM1, OPTC, NOBOX, TMIGD3, SHOX, SLC13A5, DNAH12, ZNF541, DRD2, AGXT2, GOLGA6B, SLC32A1, CYP2A6, SYNPO, CXCR4, CLRN2, ISLR, HHATL, IL1A,
P2RX1, S100A14, KLK11, GTF2A1L, ILDR2, TBC1D28, UBXN10, ADAM2, GPRC6A, GBX1, CLNK, NLRP6, MNX1, RHOJ, RUMY2, PLA2G5, BTBD17, ALDH8A1, STRC, GCNT3, DMRTB1, OIT3, RNF39, CFI, MEIS1,
TTC36, CHRM1, CTRB1, DEFB134, TCAP, CSDC2, PMP2, CD80, ITGAX, KCNA2, SPATA19, LDLRAD1, HMGB4, MOS, SNTN, H4C4, MACF1, ADGRD1, CEP120, MSTO1, EMB, ARFRP1, GRK7, CSRNP1, RNF44,
IBTK, CFAP77, CD44, RAMAC, HFM1, VPS28, RALB, ARF6, NUP50, NEU4, PIAS4, TRPV6, OAT, ASAP1, AGTPBP1, GTSF1, CA1, DLEC1, ZNF670, ADAT1, PANX1, HSD11B2, LRRC75A, TIPRL, GAS1,
TMC4, ANTXR2, P2RY1, ATP5MJ, JAGN1, RAB4B, UBE3C, LAMC2, CLP1, DTX3, VPS4A, PLGRKT, IQGAP3, ZNF16, CHMP2A, CMAS, ZNF302, SERTAD3, PPP1CB, BAG2, FCRLB, ZC3H11A, GARIN2, DHDH, ADORA1,
MYORG, CFAP20, MAP2K1, TRMT1L, ALOX5, SIPA1L3, RAB9A, ALDH9A1, SH2D5, SCD, SPDL1, PPP1R11, ASIC2, ABCA3, CDCP1, PTPN2, UBE2Z, ERLIN1, MAP3K14

Decreased expression (131):
UPF1, CYP4X1, VSTM2L, GPR82, HYAL1, SLC12A5, SLC25A38, CATSPERD, C19orf67, ARHGAP9, GALNT15, NOS3, LPAR5, RPA4, TCEA3, GDF9, FRMPD1, TNFRSF1B, MYCT1, ECEL1, LGI2, ATG4A, TSSK6, SERTM1, CHRNA10,
TUBB1, PDILT, PANO1, IZUMO4, ACE2, KLHL10, SMPD3, MUC13, DCDC2B, EPHA10, RELN, RPS21-DT, MCL1, CCDC78, CES4A, KLF4, VSIR, SMIM24, HAO2, MINDY1, SCX, C5orf22, GTF2IRD2B, ZNF581, GALNT14,
SLC4A5, TMEM154, KNL1, CISD3, HS3ST1, ALG9, RCHY1, UGP2, TSTD1, ABCA2, SLC5A5, GRB2, ENO4, FAXDC2, WIPF2, HIPK3, NTRK3, SMAD9, COX6B2, GALNT6, LCA5L, CPSF1, RBKS, DDA1, ANO9,
SSR1, UNC5A, RDH14, SYNDIG1, ARFGAP1, SPG21, PEX11A, KCTD21, CLSTN2, USP40, DNAH1, CATSPERE, PIGQ, ARPIN, SMDT1, PLEKHO1, FAM43A, NDUFAF6, C17orf100, SAMD1, PHYHIP, CDKL4, CTSB, SH2B1, RAMP1,
ZSCAN22, PP2D1, CRYL1, FCGRT, KLF3, LRRC47, TMED5, POFUT2, IRAK2, SRSF4, ADAM22, PDP2, NPIPB11, ZNF883, TTI2, ATG9A, DDAH1, PRR19, CMC4, AVEN, IL10RB, RPL35, GOPC, VSTM4, EIF1,
SNRPF, C19orf53, BDH1, ATP5MG, GPC3, TUBB4B
